Organism: Homo sapiens
Source: Harmonizome dataset Tahoe Therapeutics Tahoe 100M Perturbation Atlas
Set type: drug perturbation
Association: gene-drug perturbation associations by differential expression of gene following drug perturbation
Measurement: gene expression by RNA-seq

Increased expression (100):
EEF2, EXT1, HMGA2, PABPC1, HDAC9, ACTG1, RPS12, HSP90AB1, RPS2, SAMD4A, EFNA5, DTNA, HIVEP2, LSAMP, HSPA8, FTL, ASPH, TEAD1, ASAP1, IMMP2L, MARCHF4, RPS3, EIF3A, PTPRG, EEF1A1,
NPM1, RPL5, RACK1, RPS17, PBX3, EIF4B, DOCK4, ZSWIM6, PRKCE, ZCCHC7, INTS6, RPL37A, USP34, ENO1, CXCL8, LIMS1, RASSF8, DNAJC5, BPTF, SAMD3, RPS8, GPHN, DYNC1H1, EIF1, RPL21,
KTN1, ZNF638, RUNX1, TPM3, RPL12, ITGA2, RPL7, NAV3, BRD2, FLNA, SET, AGO2, ZBTB20, RPL3, EEF1G, IGF2BP2, PPP1R15A, SDCCAG8, EGR1, ADAM32, LIMA1, DGKI, SFPQ, ARB2A, EIF4G3,
PRKG1, RPL23, MSR1, RPL31, RPL17-C18orf32, PLEC, MCTP1, ARFGEF3, BACE2, TTC17, RPS18, RABGAP1L, AEBP2, NCOR2, CTIF, NTM, PUM3, KLHL29, FER, EGFR, ANK3, RPS6, DCBLD2, DSCAM, SPATS2L

Decreased expression (100):
- TMSB10 (thymosin beta 10)
- PTMA (prothymosin alpha)
- CALM1 (calmodulin 1)
- HSPA5 (heat shock protein family A (Hsp70) member 5)
- ERO1A (endoplasmic reticulum oxidoreductase 1 alpha)
- GPC6 (glypican 6)
- HSP90B1 (heat shock protein 90 beta family member 1)
- SLC8A1 (solute carrier family 8 member A1)
- GAPDH (glyceraldehyde-3-phosphate dehydrogenase)
- KDM3A (lysine demethylase 3A)
- RTN4 (reticulon 4)
- WSB1 (WD repeat and SOCS box containing 1)
- ZNF292 (zinc finger protein 292)
- UBR5 (ubiquitin protein ligase E3 component n-recognin 5)
- ANXA2 (annexin A2)
- GNAS (GNAS complex locus)
- VIM (vimentin)
- PLEKHA5 (pleckstrin homology domain containing A5)
- AKAP12 (A-kinase anchoring protein 12)
- NAMPT (nicotinamide phosphoribosyltransferase)
- TPT1 (tumor protein, translationally-controlled 1)
- EPB41L2 (erythrocyte membrane protein band 4.1 like 2)
- FNDC3B (fibronectin type III domain containing 3B)
- ELL2 (elongation factor for RNA polymerase II 2)
- RBM39 (RNA binding motif protein 39)
- PGK1 (phosphoglycerate kinase 1)
- RAD21 (RAD21 cohesin complex component)
- NUCKS1 (nuclear casein kinase and cyclin dependent kinase substrate 1)
- AHNAK (AHNAK nucleoprotein)
- UGCG (UDP-glucose ceramide glucosyltransferase)
- H1-0 (H1.0 linker histone)
- CDH13 (cadherin 13)
- CD109 (CD109 molecule)
- VCL (vinculin)
- QKI (QKI, KH domain containing RNA binding)
- TMEM263 (transmembrane protein 263)
- CAVIN1 (caveolae associated protein 1)
- ADAM9 (ADAM metallopeptidase domain 9)
- CNOT2 (CCR4-NOT transcription complex subunit 2)
- MAP3K2 (mitogen-activated protein kinase kinase kinase 2)
- SPAG9 (sperm associated antigen 9)
- RLF (RLF zinc finger)
- PTK2 (protein tyrosine kinase 2)
- RAB1A (RAB1A, member RAS oncogene family)
- ITGB1 (integrin subunit beta 1)
- FAM162A (family with sequence similarity 162 member A)
- RBMS1 (RNA binding motif single stranded interacting protein 1)
- SCD (stearoyl-CoA desaturase)
- APBB2 (amyloid beta precursor protein binding family B member 2)
- OGA (O-GlcNAcase)
- ZMYM2 (zinc finger MYM-type containing 2)
- USP3 (ubiquitin specific peptidase 3)
- IFI16 (interferon gamma inducible protein 16)
- RBPJ (recombination signal binding protein for immunoglobulin kappa J region)
- SEPTIN7 (septin 7)
- YWHAZ (tyrosine 3-monooxygenase/tryptophan 5-monooxygenase activation protein zeta)
- NUP58 (nucleoporin 58)
- KLF7 (KLF transcription factor 7)
- ARL6IP1 (ARL6 interacting reticulophagy regulator 1)
- RPL35A (ribosomal protein L35a)
- TOP2A (DNA topoisomerase II alpha)
- MMP12 (matrix metallopeptidase 12)
- MARCKS (myristoylated alanine rich protein kinase C substrate)
- ALCAM (activated leukocyte cell adhesion molecule)
- MARCHF6 (membrane associated ring-CH-type finger 6)
- RPS24 (ribosomal protein S24)
- PTCHD4 (patched domain containing 4)
- TRA2A (transformer 2 alpha homolog)
- PNISR (PNN interacting serine and arginine rich protein)
- KPNB1 (karyopherin subunit beta 1)
- RNF145 (ring finger protein 145)
- ACTR2 (actin related protein 2)
- HELZ (helicase with zinc finger)
- IER3 (immediate early response 3)
- NDRG1 (N-myc downstream regulated 1)
- BRWD3 (bromodomain and WD repeat domain containing 3)
- ANLN (anillin, actin binding protein)
- TPM4 (tropomyosin 4)
- HAS2 (hyaluronan synthase 2)
- SERPINE1 (serpin family E member 1)
- KLF6 (KLF transcription factor 6)
- DIAPH3 (diaphanous related formin 3)
- SETD5 (SET domain containing 5)
- TANC2 (tetratricopeptide repeat, ankyrin repeat and coiled-coil containing 2)
- MAP4K5 (mitogen-activated protein kinase kinase kinase kinase 5)
- P4HA1 (prolyl 4-hydroxylase subunit alpha 1)
- RPL6 (ribosomal protein L6)
- BMPR2 (bone morphogenetic protein receptor type 2)
- ZNF217 (zinc finger protein 217)
- ARPC2 (actin related protein 2/3 complex subunit 2)
- PSMD14 (proteasome 26S subunit, non-ATPase 14)
- KMT2E (lysine methyltransferase 2E (inactive))
- FN1 (fibronectin 1)
- CD2AP (CD2 associated protein)
- HIF1A (hypoxia inducible factor 1 subunit alpha)
- TFG (trafficking from ER to golgi regulator)
- HP1BP3 (heterochromatin protein 1 binding protein 3)
- LMAN1 (lectin, mannose binding 1)
- LMNA (lamin A/C)
- TMEM123 (transmembrane protein 123)

Gene set: 4EGI-1_LOX-IMVI
4EGI-1 perturbation in LOX-IMVI cell line (Tahoe Therapeutics)
